Organism: Homo sapiens
Source: Harmonizome dataset CM4AI KOLF21J CRISPRi Gene Perturbation Atlas
Set type: gene perturbation
Association: gene-gene perturbation associations by differential expression of gene A following perturbation of gene B
Measurement: gene expression by RNA-seq

Increased expression (247):
GJA5, EPHA5, TG, KLK6, CATIP, GPR17, KCTD4, DLK1, LGSN, PRG2, TAS1R1, FAM131C, LRG1, PAX3, AQP6, POTEF, MYT1L, NACA2, SPI1, CSDC2, GOLGA8R, ZNF804A, SPMIP11, EPOP, TEX46,
RHCG, CATSPERZ, IRF2-DT, ODAPH, GJA10, SULT1A4, CRYAA, CXorf65, OR10A3, SLC35G6, BSND, ASPDH, PLIN1, PRICKLE4, CABP4, MAS1, MAGEA8, PON1, RAX, DUXB, GRP, SLC30A4, FHL5, MS4A15, LCN10,
SETSIP, LRRC63, NPIPA8, BATF, CELA1, C19orf38, SPINT3, XCL1, ATP1A4, ASGR2, ATP1B4, GYPB, MYOM3, TBATA, NAA11, MEIKIN, SIGLECL1, FAM90A11, RAX2, SCEL, CATSPERH, PKD2L1, PDC, TBC1D3L, C1QTNF9B,
OR51M1, ARMCX5-GPRASP2, TYROBP, SQOR, OR56B2, EXOC1L, H4C15, JAML, G6PC1, LORICRIN, GASK1B, CCDC9B, H3-5, GATA3, MS4A5, TMEM235, LTBP2, USH1G, NRN1, OR5P3, FOLR1, RASL10A, UCN, FAM167A, CXCL16,
SLAMF6, DYNAP, LTB, GPR83, OR10AG1, VCX3B, PGA3, SAA2, TACR2, S100B, TRH, THEMIS, CALML6, EFCAB3, SLC7A9, LAIR1, NIPAL4, SPATA3, SLC11A1, FIBIN, TTC9B, PCDHGA3, APBB1IP, LCNL1, RGS13,
PKDREJ, HSPB7, ZMYND10, RORC, CPO, HTR2A, TTBK1, SPZ1, CCL27, ARHGAP20, MCCD1, COX7B2, PCDHAC2, TM4SF19, EOMES, ZNF831, GJC2, VMO1, PDK4, KRTAP11-1, HOXA10, OR52N5, TSPAN16, LEUTX, IL40,
VWA7, MS4A8, COL6A5, FBXO40, CRTAM, PHOSPHO1, FAM135B, LY96, NR5A1, NLRP14, TBC1D28, AMER2, ANXA2R, TGM7, ALDH1A2, POTEI, SLX1B, ZNF648, NEUROD1, TMEM156, ANXA8, ANGPTL5, MMP10, GPAT2, TMEM132C,
SLC10A6, LAMP3, TECRL, POU3F2, RRAD, PELI3, MYO18B, MND1, ATAD3C, KIF1C, TSC22D3, DNM2, LY6G5C, VSTM2L, CD38, ICAM5, HSPA12A, DAZAP1, KCNK5, ANK2, MIPEP, MED22, PSME2, GNG3, ELOVL5,
AKIP1, MARCHF10, HAX1, SIDT2, CDC50B, RBBP8, GMFG, PHYHIPL, FNDC1, ST8SIA1, ENOPH1, FUOM, AK5, PARD6B, HYOU1, MPL, CD48, PATL1, PCDHB12, BLACAT1, EXT2, ZNF780B, CDC37, NEURL1B, CHAMP1,
PRKG1, DISC1, ARAP3, TAF1, BTBD10, RAI14, KIFC3, OSBPL10, RPP25, WLS, INKA1, LSM6, PTPRT, DAGLB, YIF1B, SPRY2, PARP11, FLAD1, TRIM25, TTN, PSIP1, EIF4A3

Decreased expression (115):
TLR5 AZGP1 PCDHB11 CLDN5 SNTN TRPM2 MAEL NAV3 SCIMP PCDHA1 GPR179 OR14A2 RASSF10 LCN12 ZEB2 NPPC CCDC38 TMPRSS11F PRSS22 PODN MC1R MAMDC4 ZNF784 SIM1 TNS1-AS1
MYOCOS ABCG5 AQP7 CYS1 KAT2A DMRTA1 FSTL4 PPIG SLC1A3 PIAS1 TMEM191C CLSTN2 ATXN7 GATD1 GDE1 MYO10 ZFC3H1 OCA2 TRPV2 RBM24 C5orf58 TRPC3 RCSD1 DPY19L2 ZSCAN30
RBMXL1 PES1 TSLIG1 NUDT5 DOCK11 YPEL3 UBE2G1 OSBPL3 PARD6A ARRDC1 STRN4 COPG2 ARHGAP29 TTYH3 TMEM190 PCDH20 AURKA SHOX PIGO ARL11 CALB2 SETD1A DXO EIF2A SMARCAD1
CSNK1D PDLIM4 ADPRH INPP1 PPIL4 CD96 DLG1 BASP1 FRRS1 OMD GPR162 PRMT2 NKAIN3 SLC25A16 DCTPP1 C6orf62 VCF2 SLC12A4 PFDN4 HHAT TSC22D1 PLA2G4B SDR42E1 UQCC4 CHD4
RIMKLB ANKRD12 NEDD4L KAT5 LEPROT MOSPD1 RESF1 IL10RB LRIG1 RBL1 RBM42 PYY COPA MTOR ZNF609

Gene list: FSD1
fibronectin type III and SPRY domain containing 1. This gene encodes a centrosome associated protein that is characterized by an N-terminal coiled-coil region downstream of B-box (BBC) domain, a central fibronectin type III domain, and a C-terminal repeats in splA and RyR (SPRY) domain. The encoded protein associates with a subset of microtubules and may be involved in the stability and organization of microtubules during cytokinesis. [provided by RefSeq, Apr 2009] (NCBI Entrez Gene Database, 79187)
